BRD-U61997977_WZ-4-145_HME1_24_h_0.04_um
Homo sapiens, Harmonizome dataset LINCS L1000 CMAP Signatures of Differentially Expressed Genes for Small Molecules

Set type: small molecule perturbation
Association: gene-small molecule associations by differential expression of gene following small molecule perturbation
Measurement: gene expression by L1000 assay

Increased expression (68):
TPM1, TAGLN, PALLD, RAB11FIP1, TNNT1, THY1, CYP1B1, DSP, GAS6, CAPG, CNN1, TP53, MYL9, IGFBP3, ACTG2, KRT14, HEG1, EFEMP1, AMOTL2, IER5, IL1B, ABHD4, ACTA2, ACSL1, STC2,
GRN, RBBP8, ERBB4, QPCT, BEX1, ACTN1, GLS, FABP4, SLPI, ALOX5, VAT1, OXTR, ZC3HAV1, WT1, SERPING1, NCOA3, MUC1, GADD45B, IGF1R, CFD, COL1A1, 1060P11.3, UCP2, MRC2, CD24,
S100A10, PXDN, AQP3, C6orf62, FXYD5, UBQLN2, INHBA, PIEZO2, CD47, FZD7, CSRP1, TNFRSF10B, ARL4C, CLU, TUFT1, USP7, L1CAM, VSNL1

Decreased expression (78):
- GUCY1A1 (guanylate cyclase 1 soluble subunit alpha 1)
- HLA-DPA1 (major histocompatibility complex, class II, DP alpha 1)
- LPAR6 (lysophosphatidic acid receptor 6)
- RNASE6 (ribonuclease A family member 6)
- PDAP1 (PDGFA associated protein 1)
- AGR2 (anterior gradient 2, protein disulphide isomerase family member)
- THAP11 (THAP domain containing 11)
- GTSE1 (G2 and S-phase expressed 1)
- FGL2 (fibrinogen like 2)
- MMP3 (matrix metallopeptidase 3)
- ADH5 (alcohol dehydrogenase 5 (class III), chi polypeptide)
- SERPINA3 (serpin family A member 3)
- EHF (ETS homologous factor)
- GNL3L (G protein nucleolar 3 like)
- MS4A4A (membrane spanning 4-domains A4A)
- MYB (MYB proto-oncogene, transcription factor)
- DACH1 (dachshund family transcription factor 1)
- H2BC8 (H2B clustered histone 8)
- COL9A3 (collagen type IX alpha 3 chain)
- FAM30A (family with sequence similarity 30 member A)
- PSRC1 (proline and serine rich coiled-coil 1)
- GOLM1 (golgi membrane protein 1)
- NRP1 (neuropilin 1)
- IL13RA2 (interleukin 13 receptor subunit alpha 2)
- PDHX (pyruvate dehydrogenase complex component X)
- LDHB (lactate dehydrogenase B)
- PLA2G2A (phospholipase A2 group IIA)
- SPAG4 (sperm associated antigen 4)
- REG1A (regenerating family member 1 alpha)
- MCTP1 (multiple C2 and transmembrane domain containing 1)
- MAP7 (microtubule associated protein 7)
- MMP12 (matrix metallopeptidase 12)
- TMEM158 (transmembrane protein 158)
- SMAD1 (SMAD family member 1)
- PLOD2 (procollagen-lysine,2-oxoglutarate 5-dioxygenase 2)
- ITPR1 (inositol 1,4,5-trisphosphate receptor type 1)
- ENO1 (enolase 1)
- MAGEA3 (MAGE family member A3)
- PROM1 (prominin 1)
- SLC4A4 (solute carrier family 4 member 4)
- CXCL8 (C-X-C motif chemokine ligand 8)
- MMP1 (matrix metallopeptidase 1)
- PRKAR2B (protein kinase cAMP-dependent type II regulatory subunit beta)
- MEF2C (myocyte enhancer factor 2C)
- SRGN (serglycin)
- SDF2L1 (stromal cell derived factor 2 like 1)
- CLEC5A (C-type lectin domain containing 5A)
- TIMM13 (translocase of inner mitochondrial membrane 13)
- UTP14A (UTP14A small subunit processome component)
- KLF9 (KLF transcription factor 9)
- MAGEA12 (MAGE family member A12)
- NFIB (nuclear factor I B)
- CD320 (CD320 molecule)
- TIMM9 (translocase of inner mitochondrial membrane 9)
- ZEB1 (zinc finger E-box binding homeobox 1)
- DNAJC12 (DnaJ heat shock protein family (Hsp40) member C12)
- GLUL (glutamate-ammonia ligase)
- MAGEA6 (MAGE family member A6)
- MAGEB2 (MAGE family member B2)
- CALML4 (calmodulin like 4)
- ALDH1A1 (aldehyde dehydrogenase 1 family member A1)
- CXCL5 (C-X-C motif chemokine ligand 5)
- SELL (selectin L)
- COL15A1 (collagen type XV alpha 1 chain)
- TSPAN8 (tetraspanin 8)
- KLHDC2 (kelch domain containing 2)
- CRELD2 (CRELD disulfide isomerase 2)
- COPS7A (COP9 signalosome subunit 7A)
- STEAP1 (STEAP family member 1)
- RNASE1 (ribonuclease A family member 1, pancreatic)
- NRIP1 (nuclear receptor interacting protein 1)
- SLC15A2 (solute carrier family 15 member 2)
- PHB2 (prohibitin 2)
- CXCL13 (C-X-C motif chemokine ligand 13)
- LMO4 (LIM domain only 4)
- SLC16A3 (solute carrier family 16 member 3)
- SPRY1 (sprouty RTK signaling antagonist 1)
- CLEC2B (C-type lectin domain family 2 member B)
